Organism: Homo sapiens
Source: Harmonizome dataset CMAP Signatures of Differentially Expressed Genes for Small Molecules
Set type: small molecule perturbation
Association: gene-small molecule associations by differential expression of gene following small molecule perturbation
Measurement: gene expression by microarray

Increased expression (100):
ABCC2, AGAP2, AHSG, ALDOB, ALPG, AMELX, APLP1, ARVCF, AVP, BAIAP3, BFSP2, BTF3P11, CADM4, CASP1, CASP4, CCNK, CD79A, CDC42EP3, CNTN1, COL1A1, CPA4, CPNE7, CRIP1, CTIF, CTNS,
CXCL6, CYRIB, DNAJC28, DUSP6, EGR1, EPS8L3, ERC2-IT1, ERG, EXOC6B, EXPH5, F5, FADS2, FCN2, FN1, FRMD8, FSHB, GARNL3, GAST, GGTLC1, GLT8D2, GPR137, HGF, HLA-DOA, HPN, ICAM2,
ICOSLG, IFT27, IL21, INHBA, IRAK3, IRF4, IRS2, KLRD1, L3MBTL1, LEFTY1, LOC100131510, MAPK10, MAPRE3, MIR9-1HG, MST1, MYCNOS, NCDN, NEUROD4, NFATC1, NOL12, NOP16, NR2E3, ONECUT1, OPRPN, PMFBP1,
PRKAG2, PRSS53, PSG7, PTCRA, RBFOX1, RBM48, RORC, RPS4Y1, SDS, SERPINA7, SIRT4, SLC16A5, SLC66A3, SMG6, SOX15, SPTB, SYT13, TMCC2, TMOD2, TSBP1, ZMIZ2, ZNF117, ZNF136, ZNF37BP, ZNF702P

Decreased expression (99):
ACADS ACTL8 AFAP1 AGPAT3 ANKH ANKRD2 ARHGEF16 ATP6V0A4 B4GALT2 BBC3 C1orf56 CAMK1 CBL CCDC25 CCDC85C CD80 CD83 CDK6 CENPO CEP85 CGREF1 DAPP1 DEPDC5 DFFB DNAH17
DVL1 ENO2 ENO3 ENOX1 FAM76A FBXO2 FBXW4P1 FFAR2 FKBP10 FXYD5 G6PD GALK1 GK3 GPT GTF2H4 GTF2I HDAC11 HERC5 HOOK1 HOXA4 HSD17B14 HTR1E IL1RAPL2 IPO8 ITGA3
KCNK12 KCNS1 KREMEN2 KRT15 LOC729164 LZTS3 MAFB MAP3K8 MAVS MVD NPM3 PCDHGA8 PIGQ PIP5K1A PLAAT4 PLCB3 RAC3 RCN1 RNF146 RNF25 RNPEPL1 RPH3AL RPL10L SCML2 SDC3
SERPINF1 SLC7A2 SLC9A8 SPINK5 STAG3L4 STARD3 SYT17 TAF4B TANC2 TDRD1 TINF2 TNFSF9 TRDMT1 TUBA3C TYRP1 VIM WDR4 WDR91 ZDHHC11 ZMAT4 ZNF227 ZNF358 ZNF365 ZNF442

Gene list: vincamine-3865
